Organism: Homo sapiens
Source: Enrichr library LINCS L1000 Chem Pert
Set type: genes differentially expressed after treatment with a drug or compound
Resource: https://clue.io/

Up-regulated or higher (40):
- KCND3 (potassium voltage-gated channel subfamily D member 3)
- ASGR2 (asialoglycoprotein receptor 2)
- BCLAF1 (BCL2 associated transcription factor 1)
- ITGA10 (integrin subunit alpha 10)
- ANXA11 (annexin A11)
- APOOL (apolipoprotein O like)
- ASF1B (anti-silencing function 1B histone chaperone)
- ATP2B2 (ATPase plasma membrane Ca2+ transporting 2)
- ENDOU (endonuclease, poly(U) specific)
- GABRG2 (gamma-aminobutyric acid type A receptor subunit gamma2)
- EIF5A2 (eukaryotic translation initiation factor 5A2)
- FN1 (fibronectin 1)
- SGCB (sarcoglycan beta)
- BMP7 (bone morphogenetic protein 7)
- CAPG (capping actin protein, gelsolin like)
- THRA (thyroid hormone receptor alpha)
- DUSP4 (dual specificity phosphatase 4)
- DDX28 (DEAD-box helicase 28)
- ADRA1A (adrenoceptor alpha 1A)
- GNRHR (gonadotropin releasing hormone receptor)
- NSUN6 (NOP2/Sun RNA methyltransferase 6)
- HDC (histidine decarboxylase)
- INSL4 (insulin like 4)
- BECN1 (beclin 1)
- REX1BD (required for excision 1-B domain containing)
- PNMA2 (PNMA family member 2)
- PGGT1B (protein geranylgeranyltransferase type I subunit beta)
- CNOT4 (CCR4-NOT transcription complex subunit 4)
- ITGB3BP (integrin subunit beta 3 binding protein)
- C6orf62 (chromosome 6 open reading frame 62)
- GPC4 (glypican 4)
- WWOX (WW domain containing oxidoreductase)
- PRB1 (proline rich protein BstNI subfamily 1)
- AURKA (aurora kinase A)
- HNRNPL (heterogeneous nuclear ribonucleoprotein L)
- DYRK2 (dual specificity tyrosine phosphorylation regulated kinase 2)
- PDLIM4 (PDZ and LIM domain 4)
- AK1 (adenylate kinase 1)
- TAF4 (TATA-box binding protein associated factor 4)
- ALOXE3 (arachidonate epidermal lipoxygenase 3)

Down-regulated or lower (48):
- COLEC12 (collectin subfamily member 12)
- RREB1 (ras responsive element binding protein 1)
- PPP1R14B (protein phosphatase 1 regulatory inhibitor subunit 14B)
- MPZL1 (myelin protein zero like 1)
- ATP2A3 (ATPase sarcoplasmic/endoplasmic reticulum Ca2+ transporting 3)
- CNR1 (cannabinoid receptor 1)
- OXCT1 (3-oxoacid CoA-transferase 1)
- NQO2 (N-ribosyldihydronicotinamide:quinone dehydrogenase 2)
- RPN1 (ribophorin I)
- ATP5MJ (ATP synthase membrane subunit j)
- CTTN (cortactin)
- RPA1 (replication protein A1)
- FBXO11 (F-box protein 11)
- ASMT (acetylserotonin O-methyltransferase)
- ACSF2 (acyl-CoA synthetase family member 2)
- CR2 (complement C3d receptor 2)
- LDLR (low density lipoprotein receptor)
- XK (X-linked Kx blood group antigen, Kell and VPS13A binding protein)
- CAPN1 (calpain 1)
- SOX11 (SRY-box transcription factor 11)
- SPINK2 (serine peptidase inhibitor Kazal type 2)
- CUL9 (cullin 9)
- CENPE (centromere protein E)
- PKLR (pyruvate kinase L/R)
- COL5A1 (collagen type V alpha 1 chain)
- WNT7A (Wnt family member 7A)
- SKIC2 (SKI2 subunit of superkiller complex)
- MAPKBP1 (mitogen-activated protein kinase binding protein 1)
- NPEPL1 (aminopeptidase like 1)
- TFDP1 (transcription factor Dp-1)
- CLN3 (CLN3 lysosomal/endosomal transmembrane protein, battenin)
- CHIC2 (cysteine rich hydrophobic domain 2)
- COL19A1 (collagen type XIX alpha 1 chain)
- PCM1 (pericentriolar material 1)
- HOOK1 (hook microtubule tethering protein 1)
- WSB2 (WD repeat and SOCS box containing 2)
- MYO10 (myosin X)
- NPRL2 (NPR2 like, GATOR1 complex subunit)
- REEP4 (receptor accessory protein 4)
- DAXX (death domain associated protein)
- HROB (homologous recombination factor with OB-fold)
- MTCL1 (microtubule crosslinking factor 1)
- ITGB5 (integrin subunit beta 5)
- PHKG2 (phosphorylase kinase catalytic subunit gamma 2)
- SMNDC1 (survival motor neuron domain containing 1)
- GPATCH3 (G-patch domain containing 3)
- COMT (catechol-O-methyltransferase)
- CDKL5 (cyclin dependent kinase like 5)

Set: CPC004 HT29 6H-amsacrine-10.0
